Gene list: CB-42-EI79_1uM
Species: Homo sapiens
Database: Harmonizome dataset NIBR DRUG-seq U2OS MoA Box Gene Expression Profiles
Description: Dose=1uM, Fludarabine Phosphate, Purine Antagonists targeting DCK, POLA1, RRM1 (Novartis, 30751)
Link: https://pubchem.ncbi.nlm.nih.gov/compound/30751
Set type: drug perturbation
Association: gene-drug perturbation associations by differential expression of gene following drug perturbation
Measurement: gene expression by RNA-seq

Increased expression (27):
- TIMM8B (translocase of inner mitochondrial membrane 8 homolog B)
- CDC20 (cell division cycle 20)
- RPL34 (ribosomal protein L34)
- RPL28 (ribosomal protein L28)
- RUVBL2 (RuvB like AAA ATPase 2)
- STOML2 (stomatin like 2)
- EIF3G (eukaryotic translation initiation factor 3 subunit G)
- TNNT1 (troponin T1, slow skeletal type)
- PLIN5 (perilipin 5)
- IDH3G (isocitrate dehydrogenase (NAD(+)) 3 non-catalytic subunit gamma)
- MYL2 (myosin light chain 2)
- NUDC (nuclear distribution C, dynein complex regulator)
- APRT (adenine phosphoribosyltransferase)
- NTHL1 (nth like DNA glycosylase 1)
- PTDSS1 (phosphatidylserine synthase 1)
- SRP14 (signal recognition particle 14)
- VAPA (VAMP associated protein A)
- IRAK1 (interleukin 1 receptor associated kinase 1)
- SCAND1 (SCAN domain containing 1)
- CARS2 (cysteinyl-tRNA synthetase 2, mitochondrial)
- HSPB1 (heat shock protein family B (small) member 1)
- RPS5 (ribosomal protein S5)
- ELOB (elongin B)
- XAGE1A (X antigen family member 1A)
- MYL6 (myosin light chain 6)
- NAA10 (N-alpha-acetyltransferase 10, NatA catalytic subunit)
- NDUFB11 (NADH:ubiquinone oxidoreductase subunit B11)

Decreased expression (20):
- DHRS2 (dehydrogenase/reductase 2)
- NR2C2AP (nuclear receptor 2C2 associated protein)
- PSAT1 (phosphoserine aminotransferase 1)
- HSPA5 (heat shock protein family A (Hsp70) member 5)
- WDR25 (WD repeat domain 25)
- MAGEA8 (MAGE family member A8)
- CFH (complement factor H)
- PRKD3 (protein kinase D3)
- PTPN21 (protein tyrosine phosphatase non-receptor type 21)
- ACTN1 (actinin alpha 1)
- KDM1A (lysine demethylase 1A)
- GLI3 (GLI family zinc finger 3)
- CRADD (CARD and death domain containing adaptor protein)
- PIAS3 (protein inhibitor of activated STAT 3)
- LIX1L (limb and CNS expressed 1 like)
- PGK1 (phosphoglycerate kinase 1)
- TRAPPC12 (trafficking protein particle complex subunit 12)
- SMPDL3B (sphingomyelin phosphodiesterase acid like 3B)
- SELENOF (selenoprotein F)
- NFX1 (nuclear transcription factor, X-box binding 1)
